Organism: Homo sapiens
Source: Enrichr library LINCS L1000 Chem Pert Consensus Sigs
Set type: genes differentially expressed after treatment with a drug or compound
Resource: https://maayanlab.cloud/sigcom-lincs/#/Download

Up-regulated or higher (246):
TAGLN3, CDC123, MEAK7, ATP6V1D, RND3, TM4SF1, SH3BGRL, CRABP1, MGLL, ANXA3, CXADR, BEX3, KIF5C, HSPA1A, SEC62, SEC23A, ZMAT3, TIMM23, SNRPD1, ARMCX2, RTN1, CNIH1, ADIPOQ, LCN2, AVEN,
MATN2, NPTX1, IRF8, CYCS, ZNF532, TNNT1, BAZ1A, GSTP1, DCLRE1C, ITGAE, UBQLN2, KCNS3, MAPK1IP1L, TESC, STC1, PEA15, JPT1, PLCB4, NETO2, CHRNA3, MAMLD1, PLLP, PDGFRL, IL7R, CBFB,
FHL1, HIKESHI, OLFM1, TGFA, CRYAB, DLK1, CSGALNACT1, PSMD5, WSB2, MFSD1, PLK2, CCDC86, DERL1, POLE3, TIGAR, CDH6, SUCLA2, UBB, DMBT1, COPS5, CHD9, KLK10, ADH1B, REEP1, MAGEA6,
OGFOD1, VLDLR, CKS1B, NUP85, PTK2, FEN1, AASDHPPT, PCSK6, TOR1A, PLOD2, LIMCH1, RBMS3, PDZK1IP1, FABP4, TRIOBP, HSPH1, ITIH5, EGR1, TBC1D9, HSPB8, SLC31A2, KCNJ16, NXN, SPTSSA, CNIH4,
ZBTB16, NVL, LXN, CLTB, OSBPL10, SGCE, APBB2, ETS2, NCK1, PHLDA2, SLPI, RAD23B, DDX21, KLK7, NR2F2, RBP1, EXOSC8, FGF13, NFIB, KRT7, DEFB1, SKAP2, DEGS1, CDR2L, MRPL13,
TBC1D9B, ZMYND11, RAB21, HLA-DQA1, PLPP2, ALOX5, FZD6, CHMP4A, GSDME, NEFH, CLDN3, FADS1, RAP1B, ETS1, PCOLCE2, ARMC8, PERP, GABRE, SINHCAF, MX1, OAT, PCNA, PROM1, PDCD10, MEIS1,
TRIM44, CXCL9, NPR1, IL6ST, PUM3, FMO2, OLR1, SGPP1, EIF3J, ADAT1, P3H2, CCT6A, DPP3, BSPRY, FOLR1, CXCL11, UGDH, STAR, CD55, RPIA, FGG, MED21, DUSP26, SMARCA1, TFRC,
ABCC4, G3BP1, PLEK2, ACYP1, YWHAB, RAB4A, RPP38, TMCC1, TFPI2, GDE1, KCNK3, OSMR, NCK2, ATRX, RGS10, PKP2, PHLDA1, COL4A3, C7, CCNE2, ATF3, RRAD, PDE9A, NCAM1, ASAP1,
GPRC5A, LSM5, RBPMS, HACD1, IL27RA, P2RX5, SLCO3A1, EPCAM, UCHL3, PRKAR2B, WWC1, ALG5, TIMM9, ABLIM1, RARRES1, STOM, CRISP3, BRD7, COTL1, FXR1, GNAS, NOLC1, PFDN2, NEBL, RDX,
HSPA14, TSC22D2, CTPS1, SFRP1, ST6GALNAC5, TACC2, CIAPIN1, LAMP3, DEPTOR, PANK3, MAGEA3, FLRT3, IGF2BP3, UBE2E3, TCEAL9, KLK6, NOP16, GLTP, RFC3, PRSS21, ATP8A1

Down-regulated or lower (244):
ACSS3, ANKRD11, RPS5, LEPR, TBCB, HUWE1, FCGBP, AKR7A3, ADIRF, IFITM2, RHOC, GJA1, KRT23, IL7, ABCC3, EMX2, CXCL5, DLD, RPS4Y1, FGGY, UGT2B4, CANT1, TMEM14A, ESR1, FLG,
EFNB2, USP48, GLUD1, VPS28, IGFBP2, SLC2A10, ERBB2, SYT1, TXNIP, EIF2AK1, MACF1, WIPI2, CASP2, ALDH1A1, FLOT1, CRYBG1, CXXC1, RPA3, CHD4, MXRA5, TSKU, POLR2I, WASL, ZMIZ1, FOXG1,
DYNLRB1, DSTN, IFI30, CAPZB, PLPP3, SPATA20, RMND1, DIABLO, HLA-DRB1, DHRS2, SPP1, TPD52, FBXL12, ADAM28, CALM3, C2, SLC4A4, COPA, SPRR1B, UGT2B15, CST3, STEAP1, AOC1, HELLS, SELENOP,
CA2, LTBP3, HLA-DQB1, CDK5RAP3, PRKCSH, BBX, STUB1, AQP9, SLC35E2B, EEF1D, CX3CR1, SETD1B, CCDC88A, CYP7A1, CAMK2N1, TFF3, GOLPH3L, CLEC2B, CHI3L1, SOX9, PSMB8, CCNB1, KIFAP3, SCAND1, GSDMB,
CAMKK2, POPDC3, NPIPB3, AKR1C3, IMPDH2, PTPRZ1, SLC16A6, MKNK1, TCIRG1, CTH, RAMP1, NPRL2, TUBB, TPSAB1, AKR1D1, SULT1C2, GUSB, ABAT, MFAP2, GLUD2, OLFML2B, CYP27A1, ADH5, ANKRA2, ENC1,
MLPH, NRCAM, HPGD, PTCH1, COG2, PAN2, CLU, THOC2, AKR7A2, GLDC, RSRP1, ALDOB, TSPAN13, DCXR, SERPINB3, SORT1, TPST2, RAP2A, MMP7, AEBP1, GLG1, PRDX1, FGFR3, CA12, SPON2,
TECR, ATP6V0E2, AQP1, GPR88, MSX1, GFAP, KLF13, NOP53, ABCB7, CUTA, IL13RA2, ALDH6A1, CTSH, CCNL2, ADH1C, GLUL, NDUFV1, SRC, ELOVL5, FKBP11, FAM169A, CPA3, ERGIC3, NRN1, PMPCB,
EZR, TOB1, TPSB2, RRBP1, SPINK1, CST7, MUC4, POLG2, PAPSS1, ENPP2, NAA15, MOXD1, RNASE1, FBP1, KRAS, FUCA1, SERPINA1, CD99, IQGAP2, USP7, HSPA8, TMEM176B, FLNB, GPM6B, EEF2,
TARDBP, CDK11A, ZNF395, CRIP1, ERBIN, TSC2, MINDY1, CCNT1, CDO1, GPI, FAM117A, NDP, NTRK2, ECI2, MBNL2, NBPF10, COL3A1, MTTP, VCAM1, FASTKD5, MPC2, MMP13, MAGED1, C2CD5, CH25H,
CDC20, ISLR, ASL, SULT1A1, UGT2B17, DNAJA3, IPO13, ACP6, IFI6, CALB1, F13A1, FBXO11, MAFB, PAH, CAT, CDK6, MT1M, CCZ1B, TUBB2A

Gene set: K784-3391
